Gene set: CPC013 A549 24H-hy-10161-10.0
Species: Homo sapiens
Database: Enrichr library LINCS L1000 Chem Pert
Set type: genes differentially expressed after treatment with a drug or compound
Resource: https://clue.io/

Up-regulated or higher (40):
ABI2 CCHCR1 DSG2 APMAP GNL3L APOE CRK HEG1 CDC14B DDB2 CDH8 TMEM230 DOCK6 CD81 HLA-DRA IL6ST HMOX1 ATG9A ABCF2 PIN1 IL21R CLN3 CTRB2 ASF1A CASKIN2
ANKRD12 AMELY NOTCH1 CLASP2 NR1H2 CREB3L1 EI24 RAC2 CAMK2B FRS2 FBXO24 DBP EP300 RTN3 RASGRF1

Down-regulated or lower (27):
- FOLH1 (folate hydrolase 1)
- RETREG2 (reticulophagy regulator family member 2)
- ADCY1 (adenylate cyclase 1)
- EIF4ENIF1 (eukaryotic translation initiation factor 4E nuclear import factor 1)
- GM2A (ganglioside GM2 activator)
- PLEKHH3 (pleckstrin homology, MyTH4 and FERM domain containing H3)
- LLPH (LLP homolog, long-term synaptic facilitation factor)
- CYP51A1 (cytochrome P450 family 51 subfamily A member 1)
- AURKA (aurora kinase A)
- DEGS1 (delta 4-desaturase, sphingolipid 1)
- ERG (ETS transcription factor ERG)
- DUSP3 (dual specificity phosphatase 3)
- GMIP (GEM interacting protein)
- STAT5B (signal transducer and activator of transcription 5B)
- EDEM1 (ER degradation enhancing alpha-mannosidase like protein 1)
- GDI2 (GDP dissociation inhibitor 2)
- FMO2 (flavin containing dimethylaniline monoxygenase 2)
- BSPRY (B-box and SPRY domain containing)
- CLPTM1 (CLPTM1 regulator of GABA type A receptor forward trafficking)
- EIF4EBP1 (eukaryotic translation initiation factor 4E binding protein 1)
- CENPS (centromere protein S)
- ATP6V1D (ATPase H+ transporting V1 subunit D)
- LAGE3 (L antigen family member 3)
- PAFAH1B3 (platelet activating factor acetylhydrolase 1b catalytic subunit 3)
- ADCY2 (adenylate cyclase 2)
- SUB1 (SUB1 regulator of transcription)
- EED (embryonic ectoderm development)
